Gene list: CPC006 HA1E 6H-le 135-20.0
Species: Homo sapiens
Database: Enrichr library LINCS L1000 Chem Pert
Set type: genes differentially expressed after treatment with a drug or compound
Resource: https://clue.io/

Up-regulated or higher (70):
ADAMTS7, ADCY2, ADH5, ALX3, AMACR, AMZ2, ANPEP, ARHGAP19, ARHGAP22, ARIH1, ASRGL1, ATP2B2, AURKAIP1, BCR, BHLHE40, C2CD5, C5, CA4, CALU, CCDC144A, CCL25, CCR9, CD6, CDH3, CDHR1,
CEP76, CHEK1, CLPP, CORIN, CPD, CRYGB, CTF1, CXCL11, CYP2W1, DLEC1, ENTREP3, EPOR, ERG, GRID2, GRIK1, GTF3C2, GYS1, HDAC6, HSD17B11, IKBKB, KCNJ5, KIF5C, LDB3, MAIP1, MNAT1,
MVB12B, NCR3, NOSIP, NOTCH1, NPRL3, OPLAH, PLS1, PLSCR2, POLD4, PRAF2, PTK2B, RBM15B, RIMS2, SLC29A1, SNCA, SPPL2B, SYNGR3, TRIM13, UBE2C, YJU2

Down-regulated or lower (8):
MYO1F, DNAH6, CSGALNACT2, CHD3, ARID5B, TMEM132A, C11orf71, APMAP
